# LJP006 BT20 24H-MK-2206-1.11

Organism: Homo sapiens
Source: Enrichr library LINCS L1000 Chem Pert
Set type: genes differentially expressed after treatment with a drug or compound
Resource: https://clue.io/

Up-regulated or higher (75):
ABHD4, ARMCX2, AZGP1, BLNK, BTG1, CAMK2N1, CCDC28A, CCN2, CD55, CD9, CEACAM1, CLIC4, CNN3, CP, CRIP1, CRYBG1, CTSB, CTSV, CXADR, DDX3Y, DEPP1, DNAJB2, DPP4, ECHDC2, EFS,
EIF1AY, ERBB3, ERBB4, FN1, FOXO4, GBP2, GSTT1, H2AC6, H2BC5, HBP1, HMOX1, IDS, IL6ST, ITGB1BP1, ITPR2, KDM5D, KLHDC2, LGALS8, LRP10, LXN, MAN1A1, MIR22HG, MVP, NETO2, OXTR,
PCMTD2, PGGHG, PLCB1, RB1CC1, RGCC, RPS4Y1, SCGB1D2, SCGB2A1, SELENOP, SERPINB9, SLC35E2B, SOX9, SPOCK1, ST6GAL1, SYBU, TGFBR2, THBS1, TIMP3, TPP1, TRA2A, TRAK2, TRPS1, UBE2B, WDTC1, YPEL5

Down-regulated or lower (75):
- EIF5 (eukaryotic translation initiation factor 5)
- UBE3C (ubiquitin protein ligase E3C)
- GALNT3 (polypeptide N-acetylgalactosaminyltransferase 3)
- SRM (spermidine synthase)
- RARRES1 (retinoic acid receptor responder 1)
- PDE1A (phosphodiesterase 1A)
- PENK (proenkephalin)
- IFIT1 (interferon induced protein with tetratricopeptide repeats 1)
- S100A8 (S100 calcium binding protein A8)
- PPARG (peroxisome proliferator activated receptor gamma)
- ZW10 (zw10 kinetochore protein)
- SPARCL1 (SPARC like 1)
- POLG2 (DNA polymerase gamma 2, accessory subunit)
- S100A9 (S100 calcium binding protein A9)
- ENPP2 (ectonucleotide pyrophosphatase/phosphodiesterase 2)
- ODC1 (ornithine decarboxylase 1)
- SLC1A3 (solute carrier family 1 member 3)
- AHCY (adenosylhomocysteinase)
- KRT19 (keratin 19)
- CTSE (cathepsin E)
- TIPIN (TIMELESS interacting protein)
- IGKC (immunoglobulin kappa constant)
- PSMB8 (proteasome 20S subunit beta 8)
- MAGEA12 (MAGE family member A12)
- S100A7 (S100 calcium binding protein A7)
- KRT17 (keratin 17)
- NOP16 (NOP16 nucleolar protein)
- FAM216A (family with sequence similarity 216 member A)
- CSRP2 (cysteine and glycine rich protein 2)
- FABP5 (fatty acid binding protein 5)
- CA2 (carbonic anhydrase 2)
- MAGEA3 (MAGE family member A3)
- SFN (stratifin)
- LOC388796
- MCM7 (minichromosome maintenance complex component 7)
- XIST (X inactive specific transcript)
- TDO2 (tryptophan 2,3-dioxygenase)
- MAGEA6 (MAGE family member A6)
- MRPL12 (mitochondrial ribosomal protein L12)
- POLR2I (RNA polymerase II subunit I)
- SLC27A2 (solute carrier family 27 member 2)
- MMP12 (matrix metallopeptidase 12)
- PPIF (peptidylprolyl isomerase F)
- GREM1 (gremlin 1, DAN family BMP antagonist)
- ITM2A (integral membrane protein 2A)
- PDE4DIP (phosphodiesterase 4D interacting protein)
- TGFA (transforming growth factor alpha)
- AKR1C3 (aldo-keto reductase family 1 member C3)
- COL15A1 (collagen type XV alpha 1 chain)
- KLF4 (KLF transcription factor 4)
- ISG15 (ISG15 ubiquitin like modifier)
- VLDLR (very low density lipoprotein receptor)
- PMP22 (peripheral myelin protein 22)
- AK4 (adenylate kinase 4)
- CDK4 (cyclin dependent kinase 4)
- IL1RN (interleukin 1 receptor antagonist)
- CSE1L (chromosome segregation 1 like)
- FIS1 (fission, mitochondrial 1)
- MYBL2 (MYB proto-oncogene like 2)
- IFRD2 (interferon related developmental regulator 2)
- SLPI (secretory leukocyte peptidase inhibitor)
- WNT5A (Wnt family member 5A)
- SCG5 (secretogranin V)
- TFRC (transferrin receptor)
- PAICS (phosphoribosylaminoimidazole carboxylase and phosphoribosylaminoimidazolesuccinocarboxamide synthase)
- PNP (purine nucleoside phosphorylase)
- BZW2 (basic leucine zipper and W2 domains 2)
- AKR1B10 (aldo-keto reductase family 1 member B10)
- PDGFRL (platelet derived growth factor receptor like)
- GSTM3 (glutathione S-transferase mu 3)
- GPI (glucose-6-phosphate isomerase)
- PTGER4 (prostaglandin E receptor 4)
- ALDH1A1 (aldehyde dehydrogenase 1 family member A1)
- ANXA1 (annexin A1)
- PFKP (phosphofructokinase, platelet)
